CPC012 PC3 6H-BRD-K88556033-10.0
Homo sapiens, Enrichr library LINCS L1000 Chem Pert

Set type: genes differentially expressed after treatment with a drug or compound
Resource: https://clue.io/

Up-regulated or higher (17):
ARHGAP12, ARID4B, C2orf68, CACYBP, CDK10, CENPC, CSK, DBP, ECEL1, F3, IGF1R, ITIH3, LAMA5, MBTPS1, MTF2, POLR2I, WASHC3

Down-regulated or lower (21):
ACOX1, ALDH6A1, APMAP, ARHGAP35, ARL2BP, ASMT, ATXN3, BMP6, CDC14B, CEACAM5, DHRS9, DR1, EMC7, FAM53B, FMO2, GAR1, GJB5, IFT74, LRP10, MFSD1, TRIB3
